# CPC009 A549 24H-BRD-K51443908-10.0

Organism: Homo sapiens
Source: Enrichr library LINCS L1000 Chem Pert
Set type: genes differentially expressed after treatment with a drug or compound
Resource: https://clue.io/

Up-regulated or higher (80):
- CEP76 (centrosomal protein 76)
- IFRD1 (interferon related developmental regulator 1)
- BMP8A (bone morphogenetic protein 8a)
- PRMT2IP (PRMT2 interacting protein)
- SLC5A6 (solute carrier family 5 member 6)
- ADRA1A (adrenoceptor alpha 1A)
- HFE (homeostatic iron regulator)
- WASHC3 (WASH complex subunit 3)
- C5 (complement C5)
- ARHGAP35 (Rho GTPase activating protein 35)
- CNPPD1 (cyclin Pas1/PHO80 domain containing 1)
- CLCNKB (chloride voltage-gated channel Kb)
- CYP2E1 (cytochrome P450 family 2 subfamily E member 1)
- CETN3 (centrin 3)
- SND1-IT1 (SND1 intronic transcript 1)
- IGLV6-57 (immunoglobulin lambda variable 6-57)
- ALDH3A2 (aldehyde dehydrogenase 3 family member A2)
- DOCK6 (dedicator of cytokinesis 6)
- HOMER2 (homer scaffold protein 2)
- BCR (BCR activator of RhoGEF and GTPase)
- ASAP2 (ArfGAP with SH3 domain, ankyrin repeat and PH domain 2)
- PPP3R1 (protein phosphatase 3 regulatory subunit B, alpha)
- KNL1 (kinetochore scaffold 1)
- FBLN2 (fibulin 2)
- KRT31 (keratin 31)
- PRCP (prolylcarboxypeptidase)
- CCNC (cyclin C)
- RPA3 (replication protein A3)
- GPC1 (glypican 1)
- APEH (acylaminoacyl-peptide hydrolase)
- DICER1 (dicer 1, ribonuclease III)
- PATJ (PATJ crumbs cell polarity complex component)
- XBP1 (X-box binding protein 1)
- HSD17B11 (hydroxysteroid 17-beta dehydrogenase 11)
- TBC1D1 (TBC1 domain family member 1)
- MLNR (motilin receptor)
- ABCA6 (ATP binding cassette subfamily A member 6)
- ULK2 (unc-51 like autophagy activating kinase 2)
- RAMP2 (receptor activity modifying protein 2)
- TANC2 (tetratricopeptide repeat, ankyrin repeat and coiled-coil containing 2)
- ZSCAN18 (zinc finger and SCAN domain containing 18)
- HINT1 (histidine triad nucleotide binding protein 1)
- GRM5 (glutamate metabotropic receptor 5)
- BNIP3 (BCL2 interacting protein 3)
- CHML (CHM like Rab escort protein)
- ITSN1 (intersectin 1)
- COCH (cochlin)
- ACSF2 (acyl-CoA synthetase family member 2)
- LOC100499177
- PLCE1 (phospholipase C epsilon 1)
- HTR3A (5-hydroxytryptamine receptor 3A)
- C10orf95 (chromosome 10 open reading frame 95)
- VCL (vinculin)
- GNL3L (G protein nucleolar 3 like)
- NRXN2 (neurexin 2)
- SNCA (synuclein alpha)
- ABCA5 (ATP binding cassette subfamily A member 5)
- CPD (carboxypeptidase D)
- SH3BP5 (SH3 domain binding protein 5)
- ZWILCH (zwilch kinetochore protein)
- POU3F2 (POU class 3 homeobox 2)
- FBXO11 (F-box protein 11)
- VIPAS39 (VPS33B interacting protein, apical-basolateral polarity regulator, spe-39 homolog)
- ABCF2 (ATP binding cassette subfamily F member 2)
- EEF1E1 (eukaryotic translation elongation factor 1 epsilon 1)
- CEP85 (centrosomal protein 85)
- C11orf71 (chromosome 11 open reading frame 71)
- ADD3 (adducin 3)
- BRAP (BRCA1 associated protein)
- DYRK4 (dual specificity tyrosine phosphorylation regulated kinase 4)
- IDS (iduronate 2-sulfatase)
- NPRL3 (NPR3 like, GATOR1 complex subunit)
- JPT2 (Jupiter microtubule associated homolog 2)
- CDH3 (cadherin 3)
- ACTL7A (actin like 7A)
- NPR1 (natriuretic peptide receptor 1)
- NPY4R (neuropeptide Y receptor Y4)
- COL10A1 (collagen type X alpha 1 chain)
- UTP25 (UTP25 small subunit processome component)
- CARD8 (caspase recruitment domain family member 8)

Down-regulated or lower (87):
- CCHCR1 (coiled-coil alpha-helical rod protein 1)
- CCNL1 (cyclin L1)
- GAS1 (growth arrest specific 1)
- HNRNPH2 (heterogeneous nuclear ribonucleoprotein H2)
- TMEM109 (transmembrane protein 109)
- FZR1 (fizzy and cell division cycle 20 related 1)
- HCG4B (HLA complex group 4B)
- PRB1 (proline rich protein BstNI subfamily 1)
- DPT (dermatopontin)
- MAPKBP1 (mitogen-activated protein kinase binding protein 1)
- CCL22 (C-C motif chemokine ligand 22)
- CSN2 (casein beta)
- ADCY1 (adenylate cyclase 1)
- KIF20A (kinesin family member 20A)
- PUM2 (pumilio RNA binding family member 2)
- COPS8 (COP9 signalosome subunit 8)
- HK1 (hexokinase 1)
- KHDC4 (KH domain containing 4, pre-mRNA splicing factor)
- PPIG (peptidylprolyl isomerase G)
- CREB3L1 (cAMP responsive element binding protein 3 like 1)
- BTD (biotinidase)
- AMH (anti-Mullerian hormone)
- VAT1 (vesicle amine transport 1)
- FEZ2 (fasciculation and elongation protein zeta 2)
- COPS7B (COP9 signalosome subunit 7B)
- RNMT (RNA guanine-7 methyltransferase)
- CAPN10 (calpain 10)
- LSR (lipolysis stimulated lipoprotein receptor)
- BHLHE40 (basic helix-loop-helix family member e40)
- AP3S2 (adaptor related protein complex 3 subunit sigma 2)
- DOCK6 (dedicator of cytokinesis 6)
- MAMLD1 (mastermind like domain containing 1)
- CREG1 (cellular repressor of E1A stimulated genes 1)
- APOA1 (apolipoprotein A1)
- GNAS (GNAS complex locus)
- DBP (D-box binding PAR bZIP transcription factor)
- ABCC6 (ATP binding cassette subfamily C member 6)
- OGFOD3 (2-oxoglutarate and iron dependent oxygenase domain containing 3)
- PLEKHJ1 (pleckstrin homology domain containing J1)
- HSD17B12 (hydroxysteroid 17-beta dehydrogenase 12)
- ABCG1 (ATP binding cassette subfamily G member 1)
- COG7 (component of oligomeric golgi complex 7)
- CALCRL (calcitonin receptor like receptor)
- ADGRB3 (adhesion G protein-coupled receptor B3)
- HMGCS1 (3-hydroxy-3-methylglutaryl-CoA synthase 1)
- LIN7A (lin-7 cell polarity scaffold A)
- CUL4B (cullin 4B)
- HMBS (hydroxymethylbilane synthase)
- LAMA3 (laminin subunit alpha 3)
- RETREG2 (reticulophagy regulator family member 2)
- WASF3 (WASP family member 3)
- CAPRIN1 (cell cycle associated protein 1)
- GPRASP3 (G protein-coupled receptor associated sorting protein family member 3)
- CYB5B (cytochrome b5 type B)
- CDK10 (cyclin dependent kinase 10)
- CLCN7 (Cl-/H+ antiporter 7)
- INPP1 (inositol polyphosphate-1-phosphatase)
- GSTZ1 (glutathione S-transferase zeta 1)
- ENDOU (endonuclease, poly(U) specific)
- FMO2 (flavin containing dimethylaniline monoxygenase 2)
- CAPNS1 (calpain small subunit 1)
- FRZB (frizzled related protein)
- BAG3 (BAG cochaperone 3)
- SATB1 (SATB homeobox 1)
- BABAM2 (BRISC and BRCA1 A complex member 2)
- CCL5 (C-C motif chemokine ligand 5)
- EWSR1 (EWS RNA binding protein 1)
- FKBP14 (FKBP prolyl isomerase 14)
- ECEL1 (endothelin converting enzyme like 1)
- H2BC5 (H2B clustered histone 5)
- EPM2A (EPM2A glucan phosphatase, laforin)
- FST (follistatin)
- GGNBP2 (gametogenetin binding protein 2)
- RXYLT1 (ribitol xylosyltransferase 1)
- EID1 (EP300 interacting inhibitor of differentiation 1)
- CAMLG (calcium modulating ligand)
- CORO1A (coronin 1A)
- CSN1S1 (casein alpha s1)
- CD24 (CD24 molecule)
- NRCAM (neuronal cell adhesion molecule)
- EIF5A2 (eukaryotic translation initiation factor 5A2)
- ARTN (artemin)
- CD47 (CD47 molecule)
- PLPP3 (phospholipid phosphatase 3)
- PSME2 (proteasome activator subunit 2)
- MISP (mitotic spindle positioning)
- CCND3 (cyclin D3)
